Enzalutamide
Homo sapiens, Harmonizome dataset DeepCoverMOA Drug Mechanisms of Action

Link: https://pubchem.ncbi.nlm.nih.gov/compound/15951529
Set type: drug perturbation
Association: gene-small molecule associations by differential expression of gene following small molecule perturbation
Measurement: protein expression by mass spectrometry

High expression (100):
ZNF175, NR1D2, BCL2L12, MRPL20, FBXO41, RNF4, HDAC7, DHRS3, PRR3, NOL3, DUOX1, SLC25A39, RPL31, FRRS1, IL10RB, PRRX2, GPSM2, CPAP, ATP5PF, SP100, ZNF354B, ZNF362, IGFBP6, PEX7, CEBPA,
NRIP1, GOT2, CYP1A1, NOVA1, LSM11, UBE2N, UPP1, ZNF711, CYP24A1, LTBP3, UFC1, PTPDC1, TOX2, SMPD1, PCBP3, DNAJB2, LRRK1, ADAR, MT1F, PSMB2, CCDC85B, ROBO3, RDH10, TAF9B, HSD11B2,
ANKRD39, RAD51C, COX16, RHOA, SYTL2, ASB8, ELF3, HIF1A, MED28, TINAGL1, DCK, ALAS1, RBMS1, H3C1, MT1X, ZNRD2, MT1E, ZNF280B, CENPL, ZC3H12A, MARCHF7, BOLA1, RAVER2, FIZ1, MTRF1,
SIX5, HPS4, POLR3K, PEX26, RNF26, MANEAL, HKDC1, CCDC112, CDON, TRAPPC9, ACTBL2, FBXO31, TENT5A, ATXN7L3B, RCAN1, GATC, CALD1, PRDM4, KLHL5, DONSON, IER2, INO80D, MAGEE1, CCDC77, EPOP

Low expression (99):
BHLHA15 RAP1B SOD1 CCNE1 PAH BMPR1B ZNF302 PIP RHOD IFITM3 HDAC5 LIME1 PTTG1IP DNAH12 ZNF224 SGCE PCSK5 TMTC2 TMEM219 IDUA ZDHHC23 NPHP1 SLC38A2 NR4A2 HERPUD1
PLEKHA8 CD2BP2 LAMC3 PLEKHB2 PLK4 CEP57 EXT1 LAMA3 BLOC1S3 CDKN1B PPP1R2 PET117 TSPAN3 MCOLN1 LAPTM4A CD63 RUBCN NCOA4 CYP51A1 EIF4EBP2 AREG MYO18B TPM4 GNB5 CCDC90B
RAB11FIP4 HEXD NAP1L1 MPZL2 HIPK1 NDRG1 GREB1 STARD5 SERINC5 NEIL1 KDELR2 IGFBP5 FAR1 PRG4 DERPC DENND3 TRIM35 MTHFD2L TMEM222 CYTH1 ZSCAN20 SEMG2 TANK MSMO1 TAX1BP1
TPM2 SF1 FSIP2 STK40 NDFIP1 BMERB1 NCKAP5L UQCR10 SELENOM TMEM106C VGLL4 PDLIM5 EPHX4 CRY2 TMEM64 ZNF121 KICS2 CALU AP1S2 GJC1 MIMS1 COQ10B ADCK5 APOB
